# Cell-essential genes in KYSE-270

Organism: Homo sapiens
Source: BioGRID ORCS
Library: Avana (CRISPRn, knockout, Cas9)
Format: Pool, negative selection
Genes scored: 17670
Analysis: CERES
Hit criterion: Score.2 (FDR) < 0.05
Study: Meyers RM (2017), PMID 29083409

To identify gene hits at an FDR < 0.05, ORCS estimated FDRs for the CERES Avana dataset using customized gold-standard positive and negative sets of genes. The custom positive set included genes essential in at least 90% of cell lines in both the CERES Avana dataset (PMID:29083409) and the 10 lines included in Bertomeu et al. (PMID:29038160). The custom negative set included genes essential in zero cell lines from one of the two datasets and in <=10% of the other dataset.

Hits (1875):
POLR2L, TBC1D3C, PSMD7, EEF2, SF3A1, DHX37, CDK1, WDR82, PSMD14, BUD31, EIF2S1, FARSB, MASTL, POLR1C, YRDC, SNRNP200, MYC, CDCA8, AIRIM, RAN, ANKLE2, DTYMK, PSMA6, GEMIN5, RPL4,
SARS1, RPL23, RACK1, CDC123, RRM1, PAFAH1B1, SBDS, PCNA, SNRPD1, DPAGT1, KPNB1, PSMB3, SNRPD2, ETF1, TBC1D3H, BUB3, DDX49, RPS11, SNRPB, RUVBL2, CCT3, SS18L2, CTCF, POP5, HAUS1,
RRM2, SNRPF, PSMB6, MARS2, TXNL4A, DDB1, CHAF1B, RPL11, SOD1, POLR3A, SRSF2, CDC45, NELFB, POLR2I, OSGEP, LSM2, NIP7, LONP1, VCP, RPL12, UTP4, DNAJC17, WEE1, YARS1, RNGTT,
DAD1, AFG2B, PSMB4, RPL27, POLR2E, NEDD1, PSMA3, GINS2, DBR1, CDK7, SNRPA1, MRPL21, CDC16, ESPL1, DDX56, SF3B5, CDC27, RPL37, PSMA1, UTP15, DDX54, TAF6, TOP2A, KIF11, POLR2J,
ATP6V0C, CHMP2A, CPSF4, COPS6, VPS25, PRPF8, PHF5A, POLR3H, POLR2C, TRRAP, COPB1, SUPT5H, PRPF19, WDR18, PRELID1, ELP6, YARS2, MMS22L, SNAPC1, ATP6V1B2, LRR1, SFPQ, CDC23, ATP6V1F, GINS1,
RRP12, RPP21, NUP93, NCAPG, TUBB, RFC3, DYNLRB1, CCT4, POLR3K, CLTC, DONSON, TRMT112, SMU1, RPL9, CIAO3, MAK16, EIF4A1, RPL32, TARS1, GPN2, RPS29, TIMELESS, GPN1, BUD23, BRF2,
ZPR1, FAU, MCM7, THAP1, NEDD8, POLE2, INTS11, PSMD6, PFDN2, HNRNPC, COPA, RFC2, NUDT21, RACGAP1, RPS6, RBM25, SPC24, MDN1, GUK1, TIMM10, RPL7A, HNRNPK, RPL8, SF3B3, TAMM41,
SRBD1, XAB2, RFT1, RPL10A, DUT, RPP40, WDR43, GGPS1, CFAP298, DYNC1I2, PCBP2, CRCP, RPS3A, LSM8, GTF3A, PRPF31, ZMAT2, CRKL, UBTF, LUC7L3, EIF2B3, ANAPC11, SF3B4, CDC5L, RPS20,
AARS1, TRNT1, RABGGTA, NSF, FBL, PPWD1, RPAP1, POLR2D, RPA1, LYRM4, RPL18, MCM2, ELP5, BUB1B, SNRPE, EIF3D, CSNK2B, ATP1A1, ALG11, ADSL, SRP14, ZNHIT2, WDR75, SMC2, SRSF3,
TSR1, SF3A2, RBM22, EXOSC8, SAE1, RPL24, TOMM22, RCC1, TINF2, MED30, PELP1, HNRNPH1, PUF60, POLR2B, PFDN6, MCM5, PMF1, ATP2A2, PRMT5, ACTR1A, TBCB, RPS9, EIF3CL, VHL, MAD2L2,
HEATR1, TRAPPC1, PDCD2, PRKRA, SUPT6H, PELO, POLD3, DHX8, PFDN1, TUBGCP2, XPO1, LTO1, CDC7, XRCC6, ISCU, TRAPPC4, TMED7, PPP2R1A, SHQ1, UBE2M, NCBP2, NARS1, SDE2, EIF3I, KARS1,
RUVBL1, SNAPC5, POLR1A, NOP58, TNPO3, RPL14, MRPS11, AURKB, CENPK, RPS24, RPLP2, WDR12, PMPCB, PABPN1, PRMT1, KRR1, SEH1L, SF1, YJU2, RPAIN, CENPW, BIRC5, RPLP0, RAD9A, HAUS5,
CENATAC, DTL, DDX55, MRPS9, PSMD4, PSMG2, UTP20, MARS1, SAP30BP, CLNS1A, PSMC3, PPP4C, MED11, ZMAT5, RPL31, SNAPC2, DNAJC9, VARS1, H3C15, ALG2, CHMP6, RPS28, SF3B1, KRI1, ATP6V1A,
DHX33, SNRNP27, SNU13, CCNA2, RAD51D, RPL5, RNPC3, PSMA7, RSL24D1, SARS2, SRSF7, DDX10, INTS3, SEC13, SRSF1, PDRG1, U2AF2, QARS1, HSPE1, HNRNPU, NUP133, PSMB5, CDK9, MTBP, PSMD3,
EIF3B, CHEK1, DNM1L, SRP72, SDHD, BYSL, HYOU1, NACA, RPL19, SF3A3, BRIX1, CRNKL1, PSMA2, EIF3G, CAPZB, SNRNP25, INTS5, ORC6, MIS18A, CHMP4B, SOD2, ELP3, TUT1, SLC25A26, CNOT3,
PNPT1, NOP9, GRPEL1, UFD1, WDR74, ELOB, URB1, RAD21, LSM3, CHAF1A, TCP1, ZBTB11, TRIAP1, POLR3B, FOXD4, EMC3, POLR2A, PMPCA, WDR55, PAK1IP1, KIF18A, NFS1, ATP6V0B, NOP16, PWP2,
DHPS, SSRP1, CDT1, DHDDS, NOP10, ACTR2, PKM, HARS2, ARMC7, NCBP1, CDAN1, WDR77, RPL18A, SLC39A7, FMC1-LUC7L2, MRPL33, RPS8, XPO5, RGPD6, HSPA9, WDR3, PRPF38B, CMTR1, NAPA, LETM1,
RBM39, DHX15, EXOSC2, RABGGTB, DYNC1H1, TTC27, ELP1, LSM7, TARS2, EIF3A, ECT2, HIRA, TPX2, FEN1, NSMCE3, COPG1, UBR5, EWSR1, EIF3M, WARS1, CARS1, TBCA, WDR5, MTREX, DDX42,
RPE, PCF11, NIFK, RPS19, SNRNP70, TTI1, UBL5, CHERP, RPL6, SNAPC3, ARL2, BMS1, SEC61A1, BORA, UBA3, INTS9, SSU72, TXN, RPS14, PCBP1, CYC1, UFM1, THOC7, GTF2A2, XRN2,
NOL10, RPP30, PGS1, MRPS23, ARIH1, IMP4, NUP85, HNRNPM, ATP6V1G1, TPI1, NMT1, EIF3E, MRPL10, SART1, URI1, BOP1, PDCD11, AHCTF1, TRAIP, SPOUT1, CHD4, EXOSC6, DDX41, EPRS1, USP36,
NOC3L, U2AF1, NOP56, PSMG1, PLK1, NRF1, UTP3, SAP18, NDC80, MCM4, CENPN, RPS27A, RAE1, TONSL, PPP1R2, CIAO1, RFC5, DCTN6, PPP1R10, EIF1AD, DDX23, EFTUD2, ALG14, CLP1, PPP1R8,
EXOSC4, SLC7A6OS, GTPBP4, TRAPPC3, METTL16, EMC1, WBP11, MRPL49, DCTN5, PSMG4, EIF5, PRPF38A, SYS1, UBE2N, WDR7, SPC25, TTI2, PTPMT1, HARS1, SGF29, COG3, EEF1A1, POLR1F, WDHD1, SENP6,
DPH3, PSMC6, MAT2A, FNTB, CHCHD4, METTL1, RTCB, MRPL12, NAA15, NLE1, RPN2, ANAPC2, COPS5, TRAPPC11, TPR, H2BC11, TAF1C, CENPA, RMP64, RPP14, PSMA4, POLR1H, PRC1, EEF1B2, SMARCB1,
NUP205, RPS15, SNW1, INTS7, EARS2, GET3, TERF2, NUP43, COPS3, SNF8, SRP54, PTPN23, RNPS1, PRIM1, ROMO1, RPS2, TARDBP, CCT2, MPHOSPH10, RPL37A, NUS1, UBA2, MRPL27, NUDT4, FCF1,
VMA22, HDAC3, PSMA5, PRORP, CACTIN, MRPL4, NOTCH2NLA, PPP1R15B, NDOR1, PSMC5, CPSF1, AHCY, DHFR, GEMIN6, KIF23, RPS25, MRPL43, GRWD1, CKAP5, INTS1, METTL3, RPS15A, RPS18, SMN2, COPB2,
GSPT1, PTPA, CPSF2, PGD, HJURP, MRPL55, NOC4L, ANKRD20A2P, TAF7, MRPL14, BRD4, MRPS34, AURKA, RPS16, EEF1G, IMP3, MRPL39, CCDC174, IK, OSTC, MRPL57, HAUS4, RPA2, ACTL6A, RPS3,
RBM8A, NRDE2, MFAP1, GTF2H4, PLA2G10, NOP2, PPP6C, ALDOA, GPN3, RPSA, BRF1, CDIPT, PDAP1, CDC20, RPL27A, MVK, RBM19, NELFA, SNIP1, MRTO4, SBNO1, ISY1, PHB1, SMG1, PSMD1,
RBM48, SNRPG, RPL3, PTCD3, H2BC13, CPSF3, GGTLC2, INCENP, VPS41, RSL1D1, RAD51, TUBGCP4, SLU7, LRPPRC, SCFD1, AQP7, IPO11, OR4F4, POLR1E, NUF2, RPL17, CFAP20, CCAR1, PSMC2, DCLRE1B,
EIF4A3, THOC3, CHORDC1, DCTN3, SUPV3L1, CCDC86, SMC3, SUGP1, MRPL38, NUDC, UROD, CEP43, MCM3, RPL7, COPS8, CIAO2B, YJU2B, NOL6, COA7, RPN1, SACM1L, HAUS6, POLR3E, SART3, RBBP4,
UFL1, HSPD1, SMNDC1, RNASEH2C, EXOSC7, CUL1, EMC7, RPA3, RPL36, ST20-MTHFS, FBXO5, LSM4, EIF2S2, PKMYT1, SNRNP40, PI4KA, TSEN54, ARCN1, PNKP, CWC22, GARS1, IPO7, INTS6, POLR2G, NOL9,
CHCHD2, MED8, RBM28, SMG6, UQCRC2, INS, RNMT, RPS13, UPF1, ATP5MF, CNIH4, EP400, GRB2, EXOSC10, POLR3F, CHMP5, TBCC, AFG2A, CDC6, SNRPC, SNRNP35, TANGO6, EIF6, NSA2, PPA2,
TELO2, TIMM29, INTS4, ZNF207, POP4, AARS2, THOC1, NSMCE1, RPS5, COPS4, POP7, GNB1L, POLE, MNAT1, AP2S1, GTF2E1, NAT10, PSMD13, ANAPC4, MRPL41, KRABD5, IARS1, MTOR, CNOT1, SDHC,
ERH, RPL13, MRPL53, NOB1, CCNH, RPL35, ATP5F1E, IARS2, AFG3L2, DDX11, POP1, PAM16, VIRMA, TBL3, CDK2, BANP, MRPL54, MVD, C3orf38, DNAAF10, RBBP5, POLR2F, MED26, ADAT2, CTPS1,
PSMD2, PYM1, NAA50, H2BC6, NDUFAB1, OIP5, LARS1, RBM17, POLD1, RIOK1, SCAP, ZNF830, BCLAF1, CMPK1, DDX47, DPY19L2, PABPC1, TFAM, MRPS14, PIK3C3, SON, PRPF6, SRSF11, NPLOC4, ORC1,
AQR, RPS12, RPS17, CTDP1, VPS13D, H2BC4, OR1D2, MOCS3, CSTF1, CTNNBL1, UPF2, MMS19, ECD, KCTD10, POLR1B, BDP1, COX15, TWNK, DDX51, TUBGCP5, VPS18, PAXBP1, AK6, NVL, KRTCAP2,
PLK4, HLA-C, KTI12, MRPL15, TBCD, NRBP1, HMGCS1, DNM2, ILF3, USP8, WDR46, MIS18BP1, ERCC2, RBAK-RBAKDN, YEATS4, CHCHD1, COX17, CYCS, TOMM20, GMPPB, CDC42, FIS1, ADAMTS10, COASY, YKT6,
EIF3F, SYMPK, ATF4, TIMM44, MCM3AP, LARS2, PES1, TAF5, RPL34, NCAPD3, PPP2CA, COX7C, ESF1, NUP62, FARS2, RRN3, FAM86B1, MRGBP, WDR83OS, CIAPIN1, NUP98, TIMM13, H2AC20, NUP214, PPARGC1B,
PPA1, H3C13, RARS2, ABCE1, NOM1, 729574, UBR4, RPL23A, UBE2D3, BANF1, PSMB2, GOLGA6L1, MRPS6, SEM1, DHX16, RPL26, HNRNPL, TRPM7, HINFP, PRPF40A, GMPS, PITRM1, MRPL28, RRP1, TAF8,
COQ4, CCNL1, GAPDH, MEPCE, EIF4E, WDR24, CAP1, CENPH, DERL2, EPC1, FAF2, NCAPG2, NFRKB, ATL2, DMAP1, USP5, RBM14, RPL38, METTL14, COPE, GINS3, RPS19BP1, NAE1, MRPL17, CCDC59,
CDCA5, TSG101, RPS27, MCM6, LINC03124, SURF6, MED22, TOMM40, TICAM2, GAR1, FDXR, NXF1, CDC37, PRPF3, SRFBP1, TRAPPC8, URM1, ACO2, PCID2, EEF2KMT, EFL1, DIS3, TICRR, VMA12, ZNF816-ZNF321P,
SF3B2, UPF3A, RAD51C, UBIAD1, GINS4, STRAP, MRPL34, RPS7, MRPS16, LAMTOR3, XRCC3, RPL15, NMD3, ZC3H8, MRPS18A, EXOSC5, JAZF1, NCAPH2, POLR2K, DICER1, PNN, MTPAP, TMX2, ACTR8, VMP1,
DDX21, NHP2, PMVK, DARS1, SNRPB2, CDC40, TFRC, RRS1, TIMCC, ELL, NBAS, ABCF1, FIP1L1, THOC5, UGCG, URB2, MED4, GEMIN4, YBX1, POLR3C, HSCB, NPAT, WDR83, TPT1, GEMIN7,
OR4N2, DCTN2, VPS51, MRPS21, LSM6, TOP3A, PPP1R12A, ASF1B, EBNA1BP2, SNRPD3, PHAX, UQCRFS1, MRPL40, NAA20, FLOT1, TKT, TLN1, RPLP1, SNUPN, COX5A, MRPL32, TADA3, PPP2R3C, FANCF, GOSR2,
CEP131, SSBP1, MCMBP, CSE1L, GTF3C1, MED6, SIN3A, PPP1R7, NOL7, NUP88, OTOP1, WDR1, TEX10, ANAPC5, GTF2B, POLD2, TUBG1, EIF4G2, GTF3C6, SRSF10, PGAM1, NUTF2, TNNT2, NOP14, UQCRC1,
SKP2, FBN3, GLRX5, DENR, ATP5F1D, RPUSD4, GALP, TTC4, PHB2, DDOST, ALG1, ZNF442, HEMK2, ANAPC15, H2AC8, ZNF492, RNF8, ALG1L1P, ADAR, EIF3H, LENG8, NPIPA1, DNAJA3, ATP6V1E1, COG2,
TMA16, TAF1D, GBF1, VPS37C, AGAP6, PLRG1, H2AZ1, MTRNR2L8, OR4F21, CAD, COPZ1, IPO9, DHODH, GPS1, WDR25, CYP4F11, NDUFS5, SGO1, MED28, RPAP2, WNK1, RCC1L, STX18, BCS1L, ARGFX,
IFITM3, TERF1, DPPA5, EMC4, GNL2, UBE2I, UTP23, H2AX, MYBL2, LRRC37A3, NUBP2, SLC39A10, RUMY2, ZNF407, TRIM49C, TIPIN, SRRM1, RANGAP1, SKA3, PRELID3B, CIT, VARS2, TEN1, KRTAP5-7, MRPL18,
KLF7, SRF, CCT8, PPIL4, RAD17, RBM42, SRCAP, PPRC1, TBCE, CWF19L2, UTP18, SMG5, HSPA5, UQCRB, MRPS12, ZNF559, TSPYL5, BARD1, RBBP8, CCT5, PPAN, PSMG3, SPCS3, KANSL3, MRPL16,
GCN1, STRIP1, EIF2B4, SMC4, CINP, RPL28, MRPS18B, DOLK, IPO13, SLC25A3, XRCC2, CDC73, PAF1, DIMT1, QRSL1, EXOC1, COA6, MED24, UBQLN4, PAICS, TTF2, DOHH, PDCD6, KIN, WTAP,
PPIH, UXS1, EIF2B2, CUL2, HYPK, NKAPD1, ILF2, ZNG1C, SDHA, MCL1, FLII, CEBPZ, POU5F1B, NAGLU, ZC3H18, PRRC2A, DDX18, INTS14, RPL41, DHX9, SEPHS2, BCAR1, KAT8, EIF2B1, ATRIP,
PPP1CA, SLC35B1, TYMS, RRP15, KLC2, CTU2, RPF1, OR7A17, ATIC, RBBP6, TAF10, NISCH, KATNB1, SPRTN, PPP1R11, MRPS5, NCAPD2, FUT2, COX11, GFER, PET117, BUB1, AAMP, UQCRH, NUP107,
MRPS7, CCNB1, SUMO2, XRN1, H2BC14, RINT1, FAM25G, NDUFB7, TSLIG3B, CHMP3, INTS8, ICE2, VPS33A, BRIP1, RMI1, GOLGA8M, UMPS, NPIPB5, GTF2A1, NDUFB6, SNRNP48, MED17, TMSB10, EXOSC3, UNC45A,
ZNF511, METTL17, RIOK2, PRPF4, POLG, SPDYE2, STARD7, NOLC1, YPEL5, GOLGA8K, USF2, PMM2, ATP6V1H, MIPEP, PRDM10, OLFML3, RAC1, FNBP4, THAP11, SPCS2, GET1, LAMTOR4, SYF2, KCNA10, FCGR1BP,
UBAP1, REV3L, TRAPPC5, MRPS10, FDPS, DCPS, RBM18, DARS2, TRUB2, MTG2, ZNF69, COX5B, NUP160, KRTAP4-2, MRPL3, STX5, SDAD1, SOCS3, UFSP2, CENPE, SPG21, CDK11A, C19orf53, IMPDH2, PPIL1,
MED7, ATP5ME, TSEN34, MRPS24, SKP1, ACIN1, HS6ST1, HMGA1, INO80, PRDX2, MZF1, RNASEH2A, BCAS2, RNF168, TSEN2, SEC16A, CWF19L1, VPS28, HSPA1B, DDX39A, TUBGCP3, FRG2, FAM32A, SUGT1, NOL12,
RER1, ACTR6, ARGLU1, CHTF8, STAT5A, ZNF284, TSFM, SRPRA, RANBP2, PFDN5, RNF4, FMO1, TADA2A, FARSA, GNL3, TUBB8, GOLGA6A, MRPL19, GTF2H1, NFYC, DDX59, COX6C, ARPC4, EIF4B, DDX46,
RPIA, SUPT16H, MRPS25, NOL8, CCT6A, ANAPC1, PSME1, MED18, MIS12, POTEG, SEC63, FXN, NUCLEOLIN, PSMB1, NCAPH, LENG1, ASB6, NPB, NEMF, NDUFA11, SRD5A3, CRLS1, RCL1, ALYREF, NAA35,
SASS6, LSG1, SETD1A, KDM8, RPAP3, ZNF676, CNOT9, CCND1, C1orf74, DPH1, MBTPS1, GOLGA2, STN1, CTXN1, NCKAP1, GSTT2B, CENPT, OR10C1, TTC1, SF3B6, ATP5F1B, LINC02875, DLD, LTV1, ERAL1,
RBMXL1, GTF2H2C, SDHB, IPPK, RPP38, ZNG1B, KANSL2, PSTK, ZFC3H1, SARNP, H2AC13, ZNF574, DDX24, ZNG1E, GMNN, DR1, MED1, PPP6R3, RPRD1B, PALM, RPF2, NBPF3, BRD8, NUP155, OVGP1,
ZNHIT3, ANKS6, WWTR1, KCMF1, ATP5F1C, SCD, PREB, CEP192, E2F3, RTF1, UBA5, SWSAP1, CADM4, COX4I1, YY1, BUD13, SLC25A39, SMARCE1, PYROXD1, MEN1, ISCA2, CTR9, TRMT6, HMGB1, H2AC4,
PTPN11, POLR3D, CHTOP, H2AC12, UQCR10, COX19, SERBP1, UBA52, POLA2, PTDSS1, ARPC3, SINHCAF, WDR4, GTF2E2, TBP, KIF14, CPSF6, HMGCR, SREBF1, MAGOH, SKIC8, HGS, MAP1LC3A, PSMD11, NHLRC2,
ICE1, CYP27B1, C6orf15, CTBP2, PDE4DIP, UQCRQ, TM7SF2, RRP7A, SAP130, PSD4, EIF4G1, TOPBP1, OR7C2, PEX6, CHMP1A, AATF, APOC1, NELFE, OR1E2, SFSWAP, MRE11, CSTF3, COQ2, NPM1, CNN2,
LTB4R2, ZCRB1, DPH6, SRRT, ELOA3BP, USE1, COXFA4, MRPS27, PDCD7, TGS1, THG1L, RPL29, MLST8, C9orf78, MIOS, NSL1, AKIRIN2, PFN1, OST4, AMD1, PWP1, GLE1, HOMER3, PRKRIP1, MRPS35,
CHMP7, ZZZ3, HUS1, UBE2G2, DNAJC11, ATP5MC1, PARS2, STIMATE-MUSTN1, RIF1, CRIPTO, PLGLB2, IDH3A, SRP68, LIMS1, YAE1, HMCES, EPOP, HAUS8, DUSP11, TUBE1, CXCL14, SPATA31A6, DDX19A, PPY, ZW10,
MATK, COX6A1, SSBP3, TMEM127, BRCA1, ANAPC13, MRPL13, PEF1, EXOC7, ZFP69B, SLBP, KHDC1, STT3A, MRPS28, RHOQ, GRSF1, DNLZ, NUCB1, ZNF236, FANCM, TFB2M, DCAF15, LCE1C, DHX29, KMT2D,
THOC6, MRPL9, PPIA, GTF3C5, CARS2, GTF2F2, NOC2L, NCOA4, CPAMD8, U2SURP, NDUFA6, INTS10, YTHDC1, TMCO6, STX10, HOXC10, C1D, WDR54, UPK2, KIAA2013, INO80B, AASDHPPT, DDX20, SRSF6, RFFL,
OR1J1, H2BC3, DPH2, EXOC4, TUBA1B, PTCD1, UBE2H, PSMC4, CLASRP, TNPO1, GADD45GIP1, NDUFS2, RPS23, SRP19, C16orf86, COG4, PPM1E, FDX2, CFDP1, CABP4, MRPL35, PFAS, ATF1, UNC50, HAUS3,
WBP1, REXO2, UBE2Z, FAAP100, TEAD4, NDUFA5, MAD2L1, PHF12, NDUFAF3, ENO1, IRS2, DDX27, PDPK1, BRCA2, OTX1, CYB561, MKRN1, MRPL46, PRAMEF6, USPL1, CACNB3, POLQ, PXN, ABHD11, MRPL50,
NSMCE2, TUBA4A, PSMC1, RPL13A, TM9SF2, XYLT2, DDX6, TXNL4B, ZBTB17, DAZAP1, PPAT, MINDY2, MRM2, SLC35E2A, NSD1, LCN6, KDM2A, ATP1B3, FERMT2, DAXX, MRPL36, ZCCHC9, LAMTOR2, ATP6V1D, SDC1,
NUMBL, EXOC3, FAM229A, SIGLEC14, PEX1, E2F6, WDR26, TUBA1A, TIMM23, GPI, NUP153, HSD17B12, HERC2, TMED8, NDUFAF1, TCOF1, HSF1, CA5A, GFM1, ERCC4, FAAP20, COG8, CPOX, SHFL, MZT2A,
KAT5, OR7D4, NDUFB2, UTP25, HAX1, CYS1, CYP2A13, ZNF468, IL24, RTRAF, CAMLG, XRCC5, EXOSC1, MRPS26, TEX22, ILK, YEATS2, UBE4B, NDUFAF8, MAU2, USP39, SRP9, PSMB7, PIGB, GTF3C3,
METAP1, SMAGP, ACTR10, BCDIN3D, MRPL24, ORC4, NBPF11, CPNE7, RFK, KLHDC8A, ESS2, DOCK6, KIAA1143, ZNF629, GFPT1, SDHAF1, NDUFB10, POT1, NAMPT, COG1, C1QBP, SMIM7, FTSJ3, MEIS3, GUCY2D,
TRA2B, SP1, MRPL23, OR7G2, DYNLL1, ANKRD17, TP53RK, ZNF253, VPS52, PSMD12, MRPL48, TEAD3, ESPN, ERCC3, JMJD6, HAMP, RPL26L1, RNF40, KRTAP9-4, EIF5A, SEC61G, PEX26, IGSF3, HOXC6, ARHGAP23,
NDUFS8, NDUFA8, MED9, CHST8, POLRMT, MST1, CCDC74B, UBE2C, TMT1A, PALM2AKAP2, TEDC1, RPL17-C18orf32, ACTB, ZSCAN20, WHAMM, COX10, SPDYE1, PPIL2, HSPA14, ZNF24, FOXD4L6, ATP5MG, LIG1, SET, DSN1,
JHY, DDN, KLHL11, ELAC2, TFAP4, HCRTR1, SLX9, MRPS22, LSM11, DAP3, RPL22L1, DYNC1LI2, KLF1, TOE1, GATC, ZBTB35, XRCC1, BCAN, AP2M1, LIN54, ATR, PPIE, BTAF1, SMC6, RICTOR

Cells: KYSE-270 (Cancer Cell Line)
Setup: Timecourse, 21 Days
Phenotype: cell proliferation
